SA-1456508
Homo sapiens, Enrichr library LINCS L1000 Chem Pert Consensus Sigs

Set type: genes differentially expressed after treatment with a drug or compound
Resource: https://maayanlab.cloud/sigcom-lincs/#/Download

Up-regulated or higher (245):
TFEC PTTG1 CCNA2 PTPRG CXCL11 UBE2L6 KIF20A CAV1 RNF11 KRT13 PIK3CA NELFCD GGH GZMK TCEAL9 SGCB CD44 ARHGAP29 BCAP29 ERAP2 GNAI3 DCK FHL1 MAPK1 MLF1
RNF144A PI3 S100A12 GPNMB SNRPE NPR3 LSM5 ZNF395 COL1A2 ELK3 HOPX LYZ ARID5B CAV2 TMEM14B CLDND1 SLC1A1 MAP3K5 S100A8 RACGAP1 NEK7 SLC4A4 ADD3 ACTR3 GBP1
HMGB2 DLGAP5 CXCL9 DPM1 ITM2C RNF130 FBXL5 RPL26L1 PRAME SPCS1 HLA-DRA PSMA3 DOCK10 PLXNC1 CITED2 GUCY1B1 TFPI2 MLLT3 MSMB CASP8 STAT1 GIMAP6 PLA2G2A RNF125 LOXL2
STC1 RFC5 VCAM1 F12 SCYL3 HMMR PBK ESRP1 DEFA4 UBE2E1 KDM3A TMEM123 CXCL1 SLC2A5 SPRR3 FABP7 LCN2 GPSM2 APMAP BCHE CLK4 CCL5 PSMB9 GINS1 FAP
SVIL CD58 GTF2H5 SH3BGRL RIDA SMAGP TDO2 APOD TBL1XR1 MMP9 PRKACB PREPL CXCL10 GNG11 CALM3 SYNE1 CCNE2 HOXC6 MAP7 SERPINB2 GUCY1A1 SCARB2 EMP1 RRM2 PLA2G15
UQCRH TTN CTBP2 CRKL COL6A2 RPS5 SEC62 FZD6 OGA DUT S100A7 LPXN TIAM1 ITGB3BP ARPC3 ECT2 ACTR2 ATP6V1D CDK2 SERPINE2 KHDRBS3 CCNB2 CASP10 CD74 DERL1
STK10 CSGALNACT1 IFI16 AADAC PEX11A GMNN HDGFL3 CRYBG1 BOLA1 SRGN TSPYL5 THAP11 HSBP1 HECA CENPU CSTA SEC61G POLR2K NRIP1 TNNT1 BMI1 NETO2 ESPL1 PLCL2 ASPM
CLEC2B PPP1R1A RAD23B KAT2B CXCL8 AGA NPRL2 CEP55 DIP2C CDKN3 TOR1B POLE2 RPS6KA5 CAB39 NUSAP1 RHCG TMEM45A SDC2 GZMA PRC1 CCL2 GSTM3 ANXA1 PLCB1 SLC15A2
FXYD5 GLIPR1 TMPRSS11E PLOD2 MMP8 MKNK1 MYBL1 IFITM3 NBL1 ACE2 TSPAN7 NMU PEA15 INPP5A PAN2 CLCA2 S100A9 PCK1 MMP1 PDLIM3 SPARC FSD1 ACAP2 MARCKS CCL20
SNRPG MAP4K4 ECM1 GLUL KCTD12 LSM3 TEX30 MCL1 ITGA4 COQ8A SNX10 RNF146 YPEL1 ANKRD28 PCLAF SPINK2 ZDHHC6 TLE4 FYB1 STEAP1

Down-regulated or lower (246):
GALNT6, ESR1, TNFAIP2, FGG, NEFH, EPCAM, PGC, SLC25A6, TNFSF13, SCGB1D2, SIDT2, NRCAM, TYMP, TM4SF1, SLC2A3, EPHX1, PDGFD, DNAJA3, STC2, SERPINF1, PON3, EIF1AY, LIMCH1, STX18, TPPP3,
NINJ2, GNA15, BTG2, EIF2AK3, SLC25A13, LHFPL2, IL1R1, SEMA3B, DCN, SLC47A1, SFRP4, ATP1A1, FSCN1, CLU, NDP, CRIP1, PDE4A, ATF3, GPI, SIK3, ZNF91, MSLN, STEAP3, KRT19, TBL1X,
DMD, SERPINA1, SERPINB9, RPS4Y1, DNM1L, CDH1, LGALS3BP, PPFIBP2, TF, FGA, C3, TMC5, ELF1, ELF5, ID1, AFP, ZNF586, TRIM29, MAPK13, COL9A2, CXCL2, RET, SULT1A1, LPCAT1, MYLK,
COL16A1, CTSH, KRT23, WFDC2, PMP22, CDKN1A, DDIT3, RUNX1, POU2AF1, DCLK1, PSAP, HMOX1, NOTCH1, COX7A1, AMIGO2, ZNF331, CALCA, GPRASP1, NCOR2, VAMP1, PLEKHB1, ITPR3, AGT, BTK, BGN,
FBXL12, ATP2A3, AK1, SPINT2, ASMTL, KRT7, AOC1, KLC2, HEPH, DSP, MYH11, IFI30, CRLF1, TOX3, ROGDI, KCTD14, MX2, DDX3Y, COBL, VAPA, FOLR1, ACTA2, CYP27B1, SOAT1, CDKN2A,
RARRES2, CHAC1, ZCCHC2, PRKCSH, CHI3L2, BPIFA1, KRT8, GPC3, PLD3, FKBP1B, EEF1A2, LAMA3, SNX11, ZNF423, TSPAN8, SORBS2, SCNN1A, ACKR3, SLC22A3, CRABP1, JUNB, CHGB, MET, MPZL1, PDLIM4,
VWA8, FBXO2, ADRB2, AHCYL2, CD79A, NELL2, JADE2, SLC6A14, IARS2, TAGLN, AHSG, COCH, CST2, SLC3A2, GATA3, AKIRIN1, APOB, ATF4, SYBU, TUBA4A, MDK, IGFBP6, ALDH1A2, CCDC170, PIR,
VDAC1, BCAS3, AGR2, CTSE, MXRA5, RGN, COL9A3, MUC5B, RFTN1, ITGB4, NID1, COL14A1, ASNS, FBLN1, GPX2, ASS1, KAZN, LAMB3, OXA1L, SELENBP1, SIK1, EPS8L2, ADA2, OGN, CDH3,
PVALB, ACOT9, RRAGC, SFTPB, HSD17B2, MAN2A1, WIF1, MAOB, CEACAM5, RHOF, STIP1, DDIT4, DNAJB2, RBP1, GULP1, CX3CR1, SLC7A7, E2F2, PLAAT3, SULT1A2, SOX9, SCGB2A2, ID3, COG2, MAN1C1,
CHI3L1, HSPA1A, SCGB2A1, MTHFD2, ALDH1A1, G0S2, ACSS3, CYB5R2, PEG3, CEACAM1, ACTG2, GSTP1, ATP1A3, TGFBR3, BMP4, GNG4, FTH1, DACT1, ANO1, KDM5D, MFAP5
